Organism: Homo sapiens
Source: CM4AI KOLF21J CRISPRi Gene Perturbation Atlas, Harmonizome

Up-regulated genes (199):
ABCA8, ADGRA1, AGBL4, AKIP1, ALLC, ALX4, ANGPTL3, ANGPTL8, ANKRD2, ANP32A, APOBEC3H, APOC1, APOC4, BDKRB1, C2CD4B, C2orf78, CALHM4, CALR3, CATSPERD, CCDC166, CCR3, CELA3A, CFHR3, CHM, CHRDL2,
CHRNB4, CIMIP2B, CLCNKB, CLIP4, CNPY3, COL15A1, COL17A1, COL19A1, COL22A1, COX6A2, CPSF7, CSTL1, CXorf49C, DES, DLX2, DMP1, DMRTC1, DNAJB9, DRC7, DUSP6, EFCAB12, EIF4EBP3, ESR1, ETFA, EVI2A,
F9, FAM50A, FAM86B2, FAM90A1, FAT2, FBXL2, FGL2, FOLR3, FOXN4, FPR3, FRK, FYB2, GABRA4, GFRAL, GIPC3, GML, GMNN, GOLGA6L10, GOLGA7, GPD1, GPRIN1, GRAP2, H2BW2, H6PD, HMOX1,
ICA1L, ICAM2, IGSF8, IL1B, IL23R, IL31RA, INTS5, IP6K3, KCNC2, KCNK4, KISS1, KLF4, KLHL36, KRT80, LAMC3, LPO, LRRC31, LRRC41, MARCOL, MBLAC1, MEP1A, MFAP1, MROH2A, MUC5B, NACA2,
NAPSA, NBPF8, NCAPD3, NCMAP, NLRP8, NPIPB15, NPIPB8, NR4A3, NSFL1C, NUPR1, NYAP2, ODAD1, OPRL1, OR10A4, OR2AG1, OR52N2, OR5V1, OR6P1, ORM2, PCDHA13, PCDHB4, PCDHGB5, PDE4DIP, PHOX2B, PIGBOS1,
PIGO, PIP4K2C, PITX3, PLA2G12B, PLEKHG7, PNLIPRP1, POU4F2, PPP1R14C, PPP1R2C, RAPH1, RASGRP4, RASL10A, RASSF10, RERGL, RMND1, RNF112, ROBO4, RPA4, RPL18, RPL37A, RPL41, RPS26, RUFY4, SACK1D, SAMSN1,
SEC22C, SELENOP, SEMA3G, SFRP2, SH2D1B, SH2D6, SIAH3, SIGLEC1, SIX6, SLC16A11, SLC16A5, SLC45A2, SLCO2B1, SMARCAL1, SMG9, SMIM31, SNRPF, SPAM1, SPDEF, SSX4B, ST6GALNAC1, TAF7L, TAL2, TBX21, TDO2,
THBD, TLR1, TMEM235, TMEM72, TMPRSS11F, TNFRSF21, TNFSF8, TRIM74, TRPC5OS, TRPM8, TTR, TUBB1, TWNK, UBALD2, VCX3A, VXN, ZACN, ZBED11, ZC3H12D, ZHX1, ZMAT2, ZNF486, ZNF594, ZSCAN4

Silenced gene: GOLGB1
